Organism: Homo sapiens
Source: KnockTF
Method: differential expression after knockdown or knockout of a transcription factor or cofactor; direction is not given

Most changed genes, in the source's order (500):
S100A8, CHI3L1, CEACAM8, S100A9, BPI, MNDA, CEACAM6, HBE1, ARG1, HBZ, IL1R2, CSTA, FBN2, S100P, CPA3, ANXA3, RASSF2, GAPT, SLC10A4, PADI4, PTX3, FCN1, PABPC4L, UCA1, ALOX5AP,
IRGM, ANKRD36BP2, NKG7, MEX3A, MS4A3, TSPYL6, EPCAM, HLA-DRA, MGAM, GRTP1, KRT13, SLC4A1, SERPINB10, FPR1, SLC22A4, SLPI, HDC, CD300LF, P2RX5, UBASH3A, MPO, EVI2B, PCSK9, CLEC12A, ADORA3,
TIMP2, HCK, PRAM1, BASP1, SLC30A10, DMXL2, PAQR9, ADRA2A, EPSTI1, ELANE, ART4, BST1, RGL4, HPGDS, ANKRD37, TFEC, CR1L, TMEM158, CD48, HOOK1, TMEM45A, BNIP3, TYROBP, TRIM10, HSD11B2,
LST1, TCN1, ST3GAL6, CDA, SPAG4, FAM107B, TSPAN2, OLIG1, HLA-DQA2, LRP11, DUSP6, DPY19L2, CKAP4, WT1, AZGP1, CPNE2, H4C6, BSPRY, CAPG, ANXA1, RTN1, IL7, AIG1, PIMREG, PRG3,
CORO1A, WFDC1, SMAD7, APOC1, EPB41L3, SCARB2, SUCNR1, GALNT3, TRIM29, DLK1, AZU1, RNASE3, KBTBD11, PPP1R3C, DENND2D, IL18R1, SLC25A24, NBL1, LYZ, CTSH, IGLL1, SLC2A10, VIM, SLC22A15, IFI16,
ANXA6, TUBB2B, ALCAM, CEACAM4, C1orf162, PSMB9, SASH3, QPCT, PLXND1, RAB31, LTF, VSTM1, IL10RA, CD69, ALDOC, CASP1, IFI27, PHGDH, MYO1F, UPP1, GPNMB, KHDC1L, TPSB2, COTL1, FHDC1,
CEBPA, G0S2, PIR, AIF1, EMP2, SORL1, HLA-B, KCNJ2, PHACTR1, TUBG2, MS4A2, SLC30A1, EGR2, SIGLEC5, PRSS23, CYTIP, LY75, ZSCAN16, GPR34, CNKSR3, LIN7A, SLC22A16, APOBEC3A, ERRFI1, ALDH1A1,
CTTNBP2, UBXN10, CDC42EP3, BCL2A1, TLE1, SLC16A9, MT2A, GALNT6, POFUT4, PARVG, CLEC4A, EGFL7, RETN, TMEM154, IFI30, PPP1R16A, MIR155HG, NLRC5, FAM89A, EGR1, TRIM6, FRY, CYTL1, DDN, PSTPIP1,
PDZK1IP1, LILRB3, AHRR, NLRC3, PRR5-ARHGAP8, C3AR1, FLT3, PAG1, IGFBP2, CEBPD, LY96, CFAP95, PFKFB4, CYP1B1, S100A12, LPCAT2, FCER1A, TET1, GSTM3, ENPP3, FCER1G, ZNF114, ZC3H12C, ATP8B4, NOD2,
SLC7A11, LAT2, CYBA, KIF26A, AKAP12, NCF2, MIPEP, B3GALNT1, DACH1, CRIM1, IL16, TRIB2, GYPA, IFIT1, UBTD2, RARRES1, PEX26, IRF6, GIMAP6, HOXA9, ARL4C, TNS3, CD52, ITGAM, WDR38,
PNMT, RAB32, KLF2, UPK1A, DOCK10, MMD, EGLN3, HLA-DRB1, WDR54, HLA-DPA1, OPN3, GPR65, LGALS3BP, CD9, DSG2, SLC26A2, ZNF165, FBN1, CDKN2AIP, CA1, ANPEP, TLR2, FRMD3, STON1, PTPRR,
ABCB4, TPSAB1, RAB27A, ACSL6, GYPE, ASB9, LAIR1, RPS21, PMP22, STX3, CD70, DEFA4, ASS1, FYB1, CFD, DENND1C, SERPINB2, CTSG, CNRIP1, SLC31A2, CASP6, TMEM163, SPAG1, BBS2, RGS20,
ZNF395, PGF, PLAAT4, IL13RA1, ATP1B1, TEX9, FNBP1, CCL4, C5AR1, GDF11, GBP3, TBC1D4, MCTP1, STK32B, MT1G, P2RY14, PALM2AKAP2, TGM2, PPP1R14A, GFI1, CLU, S1PR1, CLEC5A, HLA-H, CTSS,
TLR4, ADA2, RUNX1T1, ZNF292, TNFSF13, HLA-L, PSG7, ABCG2, HOMER1, TES, H1-0, HCG11, SCHIP1, TGFBR1, SEMA4A, TGFBR3, SH3GL3, PRKCD, TXNRD3, C15orf62, ISYNA1, NUDT4, ENO2, GNA15, PDK1,
RGS18, RASD1, SDC4, TNFSF12-TNFSF13, AK4, MATN2, AQP3, PRG2, ACSBG1, STAP1, TASL, SLC25A37, CPEB4, LHFPL2, PIK3C2B, MT1X, HEG1, ZNF667, NEFH, MARCKS, FSCN1, HGD, SQOR, AGPAT4, HLA-A,
PYCARD, SERPINB1, ALOX5, SAMSN1, CRYBA4, HLA-C, GALNT14, ACOT4, MIR646HG, IL2RB, GP1BB, H4C2, EPHB4, IGSF6, SACK1B, ISG20, MICALL2, C1orf210, EREG, ADAMTS3, SLC7A5, APOE, E2F2, ANXA9, HES1,
ICAM3, PTPRE, SH3TC2, SNAPC1, SGPP1, UBE2E2, MIAT, PANK1, RNF43, PTGES, TTLL7, SLC41A1, PRR15, TSPAN33, SHISA2, NCF4, MS4A7, MFAP3L, MDFIC, ARHGAP12, ZNF521, RLN2, HPS4, IER3, MAFF,
PM20D2, CSF3R, THRB, SEMA4C, SERPINB6, LILRA2, C2CD2, PLBD1, MARCKSL1, SERINC5, PPP1R1B, CD302, INTU, SMPDL3A, CABP7, CRYBG1, GLIPR2, AKNA, WDR31, ATP2A3, CCNA1, ATP10D, DAPP1, LGALS1, FZD3,
SPRY1, CYRIA, GLIPR1, VASH1, GCHFR, IL18RAP, SLC2A3, MBD5, KCNE3, H4C5, PLEKHG1, CDH1, PKHD1L1, MANBAL, RAB38, CCL2, SACK1A, TACC2, DYSF, SLC12A6, PLEKHA7, CHST2, NOP2, EPHB6, ATP2B4,
KIF21B, TNFRSF21, ERP27, NUDT13, TAF4B, THBS1, SERPINA1, GIPC2, GSTO2, ZFP82, HOXB6, DMAC2L, SLC18A2, SVIL, BPGM, CEBPB, USP43, ARHGAP22, SMARCD3, PLEKHA2, HSPA4L, NFIL3, HLA-DPB1, SFTPA2, PTP4A3

Perturbed factor: MYB (DataSet_01_102)
